Genes Down-Regulated During Hematopoietic Differentiation PMID19128795
Mus musculus, Enrichr library HDSigDB Mouse 2021

Study: PMID:19128795
Set type: gene signatures collected for Huntington's disease research
Resource: https://www.hdinhd.org/

Genes (1352):
A1bg, Aadat, Aatk, Abca13, Abca2, Abca3, Abcg1, Abhd3, Abhd6, Ablim1, Ace, Ackr3, Acot11, Acox2, Acp6, Acsbg2, Acvr1b, Acy3, Acyp2, Ada, Adam22, Adam28, Adamts1, Adamtsl1, Adamtsl4,
Adap1, Adarb2, Adck2, Adcy6, Adcy9, Adgrb3, Adgre1, Adgrg6, Adgrl1, Adm, Adra2a, Adra2c, Aebp1, Afap1l1, Aff3, Agbl3, Agpat2, Agpat4, Agrp, Ahr, Ahrr, Aif1, Aif1l, Akap7, Akna,
Akt3, Aktip, Alcam, Aldh1a7, Aldh1l2, Aldh2, Aldh7a1, Alpk1, Angpt1, Angptl6, Angptl7, Ank3, Ankdd1a, Ankfn1, Ankrd35, Ankrd44, Ankrd6, Anpep, Antxr2, Anxa1, Anxa3, Anxa6, Aoah, Ap1s2, Apbb2,
Apol6, Appl1, Aqp6, Arap2, Arhgap22, Arhgap25, Arhgap27, Arhgap28, Arhgap30, Arhgap44, Arhgap45, Arhgap9, Arhgef10, Arhgef17, Arhgef3, Arhgef40, Arid4b, Arid5b, Arl11, Arl14, Armc2, Armcx1, Armcx2, Armcx4, Armh1,
Arpin, Arpp21, Arrdc3, Arsa, Asap2, Asb2, Asgr1, Ass1, Atl1, Atoh7, Atp10a, Atp10d, Atp2a3, Atp2c2, Atp8a1, Atp8a2, Atp8b4, Atxn1, Auts2, Avp, B4galt6, Baalc, Bace1, Bach2, Bank1,
Basp1, Batf, Batf3, Bcl2, Bdh2, Bdkrb1, Bend4, Bend5, Best1, Bex1, Bin1, Birc3, Blnk, Bmp6, Brinp3, Brme1, Bst1, Bst2, Btbd16, Btc, C1qtnf3, C1qtnf4, C2, C2cd2, Cachd1,
Cacna1c, Cacnb2, Cacnb3, Calcrl, Calhm2, Calhm6, Caln1, Camk4, Camta1, Carmil2, Casd1, Caskin2, Casp1, Cbfb, Cbl, Cbln3, Cbr3, Cby1, Ccbe1, Ccdc102a, Ccdc13, Ccdc136, Ccdc180, Ccdc3, Ccdc42,
Ccdc9b, Cck, Ccl2, Ccl25, Ccl3, Ccn3, Ccn4, Ccn6, Ccser2, Cd109, Cd200, Cd22, Cd247, Cd300a, Cd300c, Cd300ld4, Cd300lf, Cd302, Cd33, Cd34, Cd48, Cd52, Cd5l, Cd72, Cd74,
Cd79a, Cd79b, Cd9, Cd93, Cd96, Cdca7, Cdcp1, Cdh2, Cdh26, Cdh7, Cdhr1, Cdhr5, Cdk14, Cdk20, Cdkn1c, Cdr2l, Ceacam2, Cebpa, Cel, Celf2, Cep126, Cep85l, Cercam, Cerk, Cers4,
Cfap410, Cfhr1, Cfhr4, Cfp, Ch25h, Chd5, Cherp, Chm, Chml, Chrdl1, Chrm3, Chrna7, Chrnd, Chst13, Chst14, Ciita, Cited4, Cldn10, Cldn14, Clec12a, Clec2f, Clec3b, Clec5a, Clec7a, Clip4,
Clstn3, Clu, Cmtm3, Cmtm4, Cnksr2, Cnmd, Cnnm4, Cntn5, Cntnap2, Col16a1, Col24a1, Col5a1, Col6a2, Col8a1, Comt, Coro1a, Cotl1, Cox7a1, Coxfa4l2, Cplane1, Cpne2, Cpxm1, Crabp1, Crhbp, Crhr2,
Crispld1, Crocc, Cryge, Csf2ra, Csf3r, Csrp2, Ctf1, Cthrc1, Ctla4, Ctso, Ctss, Ctsw, Cttnbp2nl, Cwh43, Cxcl10, Cxcl11, Cxcl12, Cxcr4, Cyba, Cyfip1, Cyfip2, Cygb, Cyp1a1, Cyp1a2, Cyp26b1,
Cyp2s1, Cyp2u1, Cysltr1, Cytip, Cyyr1, D2hgdh, Dab2, Dact1, Dbn1, Dcaf12l1, Dcaf12l2, Dclk2, Dct, Ddah1, Ddc, Ddo, Ddx43, Ddx60, Dennd1c, Dennd5a, Deptor, Dhrs9, Diaph2, Dip2a, Dipk1a,
Dipk1b, Diras1, Disc1, Disp1, Dlgap2, Dlx3, Dmd, Dmxl2, Dnah11, Dnah17, Dnajb7, Dnajc24, Dnmt3a, Dntt, Dock1, Dock10, Dock2, Dock4, Dock5, Dok4, Dpf3, Dppa3, Dppa4, Dpt, Dpyd,
Dpysl3, Dsc1, Dse, Dsg2, Dst, Dtx3, Duox2, Dusp3, Dusp4, Dusp6, Dynlt5, Dzank1, Eaf2, Echdc3, Ecpas, Ecrg4, Edaradd, Edn2, Efcab6, Efcc1, Efhc2, Efna1, Ehd3, Ehmt2, Eif4e3,
Elmod3, Elovl4, Elovl7, Emcn, Eml5, Eml6, Emp1, Enah, Enox1, Enpp6, Epb41l3, Epha1, Erap1, Ereg, Erg, Ermp1, Ero1b, Erp27, Esam, Ets1, Etv6, Eva1b, Evi2, Evi2a, Exosc1,
Exosc7, F2rl1, F2rl3, F9, Fam107b, Fam135a, Fam151a, Fam169a, Fam171b, Fam181b, Fam184a, Fam219a, Fam43a, Fbxl2, Fbxw8, Fcer1a, Fcmr, Fermt1, Fes, Fgf23, Fgfr1, Fhl1, Fhl5, Filip1, Fkbp10,
Fli1, Flt3, Fmnl2, Fmr1nb, Fn1, Fnbp1, Fndc3a, Folh1, Foxa3, Foxr2, Frmd4a, Frmd4b, Fry, Fsd1, Fstl1, Fut7, Fxyd6, Fzd8, G6pc2, Gadd45b, Gal3st4, Galnt12, Galnt14, Galnt3, Gamt,
Gapt, Garnl3, Gata3, Gatm, Gbp2b, Gbp5, Gbp7, Gdpd3, Gfi1, Ggta1, Gimap6, Gimap7, Gimap8, Gipc3, Glb1l2, Glipr1, Gnb5, Gng11, Gng4, Gpa33, Gpat2, Gpat3, Gpc1, Gpc2, Gpc5,
Gpm6b, Gpr132, Gpr183, Gpr26, Gpr35, Gpr84, Gpr88, Gprasp1, Gprc6a, Gpsm1, Gpt2, Gpx2, Gpx7, Gpx8, Gramd1c, Grap, Grb14, Grik5, Gsdme, Gsta13, Gstm2, Gstm7, Gstp1, Gsx2, Gucy1a1,
Gucy1b1, Gzma, Hal, Havcr2, Hbegf, Hck, Hcst, Hdac9, Hdhd5, Helz2, Hemk1, Henmt1, Hesx1, Hey2, Heyl, Hfm1, Hgf, Hhat, Hip1, Hlf, Hmga2, Hmgb4, Hook2, Hopx, Hoxa10,
Hoxa13, Hoxa2, Hoxa3, Hoxa5, Hoxa7, Hoxa9, Hoxc9, Hpcal1, Hsd17b14, Hsf5, Hsfy2, Hspb2, Hspb9, Htr1f, Htr2a, Htr4, Htra3, Iapp, Icam1, Icos, Ids, Ifi44, Ifi44l, Ifitm1, Ifitm2,
Ifna14, Igf2bp3, Igfbp2, Igfbp7, Ighm, Igkc, Igll1, Igsf10, Ikbke, Il12a, Il12rb2, Il15, Il16, Il17d, Il18r1, Il1b, Il23r, Il36g, Il36rn, Il3ra, Impa2, Inpp4b, Insl3, Ints14, Ipcef1,
Irf1, Irf5, Irf8, Islr2, Itga11, Itga6, Itga9, Itgal, Itgb2l, Itm2c, Itpka, Itpr1, Itprid1, Jak3, Jakmip3, Jam2, Jam3, Jaml, Jcad, Jchain, Jdp2, Kbtbd11, Kcna2, Kcna3, Kcnab2,
Kcnab3, Kcng1, Kcnj12, Kcnj8, Kcnk16, Kcnmb4, Kcnq1, Kcnq5, Kcnt2, Kcnv2, Kdm4d, Kdm8, Khdrbs3, Kif21b, Kif27, Kif7, Kl, Klf12, Klf5, Klf7, Klhdc1, Klhdc7b, Klhdc9, Klhl10, Klhl13,
Klhl29, Klhl3, Klhl32, Klhl5, Klk13, Klrg1, Krt4, Krt40, Lag3, Lair1, Lalba, Lama1, Lama3, Lamb2, Lamc2, Laptm4b, Lat2, Layn, Lck, Lctl, Ldb3, Ldhal6b, Ldoc1, Lgals3bp, Lhx2,
Lifr, Lilra5, Limch1, Lox, Loxl1, Lpar1, Lpar2, Lpar6, Lpcat1, Lpcat2, Lpxn, Lratd1, Lratd2, Lrch2, Lrmda, Lrrc1, Lrrc38, Lrrk1, Lrrn1, Lsp1, Lst1, Ltb, Ltbp3, Ly6k, Ly75,
Ly86, Ly96, Lynx1, Lysmd1, M1ap, Macroh2a2, Mageb4, Magee1, Magi2, Mall, Mamdc2, Man1c1, Map2, Map3k12, Map4k1, Map7d2, Mapk11, Mapk12, Mapkbp1, Mark4, Matk, Matn4, Mb, Mbd3l1, Mbtd1,
Mcoln2, Mctp1, Mdfic, Mdh1b, Mdk, Me3, Mecom, Megf8, Meis1, Mertk, Mest, Mfap2, Mgat4a, Mgll, Mia2, Micu3, Minar1, Mir17, Mir17hg, Mir196b, Mir19a, Mir20a, Mkx, Mllt11, Mme,
Mmp16, Mmp2, Mmp21, Mmp27, Mmp7, Mmrn1, Mn1, Mnmip1, Mocs1, Morn5, Moxd1, Mpl, Mpo, Mpped2, Mpzl2, Mrpl20, Ms4a7, Msra, Msrb3, Mthfd2l, Muc19, Muc2, Mvp, Mx2, Mycn,
Myh11, Myh2, Myh3, Myh7b, Myl9, Mylk4, Myo15b, Myo18a, Myo1b, Myo1e, Myo1f, Myo3b, Myo5a, Myo5c, Myoz3, Myrfl, Mzb1, Naaladl1, Nags, Nap1l2, Nap1l3, Nav1, Nbdy, Nbea, Ncald,
Ncf2, Nck2, Ndn, Negr1, Nek6, Neto2, Neurl2, Nfib, Nkain2, Nkd2, Nkg7, Nktr, Nkx2-3, Nlgn1, Nlrc5, Nlrp12, Nlrp3, Nme8, Nog, Npdc1, Nphs2, Npr3, Nprl2, Nptx2, Nr1i2,
Nr6a1, Nrip1, Nsun7, Nt5e, Ntrk3, Nudt10, Nup188, Nxnl2, Oaf, Oas2, Oas3, Obscn, Obsl1, Ocln, Ocm, Odad2, Odad3, Ofcc1, Olfm4, Olfml1, Olfml2a, Olfml3, Omd, Onecut1, Opalin,
Opn3, Otoa, Otulinl, Oxt, P2ry10, P2ry14, P2ry2, P3h3, P3h4, Pacsin1, Padi3, Padi4, Pag1, Pah, Pald1, Paqr6, Paqr8, Pard3, Parvg, Pawr, Pax3, Pbx1, Pcdh10, Pcdh11x, Pcdh20,
Pcdh9, Pced1a, Pcnx2, Pcolce2, Pcsk5, Pde4b, Pde4d, Pde4dip, Pde6g, Pdk2, Pdlim2, Pdzrn4, Pecam1, Peg3, Pex3, Pgap1, Pgghg, Pgm1, Pgm5, Pgr, Phgdh, Phka1, Phldb2, Pik3c2b, Pik3cd,
Pilrb2, Pkd2l2, Pkp2, Pla2g4a, Plac8, Plau, Plcb1, Plcb2, Plcb4, Plcg2, Plcl2, Pld4, Plek, Plekha1, Plekhf1, Plekhg2, Plekho1, Plod2, Pls3, Plscr1, Plxdc2, Pm20d2, Pmepa1, Pnma2, Pnma3,
Podxl, Podxl2, Pogk, Polm, Pomc, Popdc2, Pou4f2, Pou5f2, Ppm1f, Ppp1r12b, Ppp1r16b, Ppp4r4, Pram1, Prdm15, Prdm16, Prelid3a, Prg4, Prkacb, Prkag2, Prkcz, Prkd1, Prkd3, Prkg1, Prkg2, Prnd,
Prodh, Prom1, Prr14l, Prr15, Prr16, Prr5l, Prss23, Prss36, Prss3l, Psd2, Psd3, Psmb8, Psmb9, Ptger2, Ptger4, Ptgir, Ptk7, Ptp4a3, Ptpn13, Ptpn20, Ptprc, Ptprcap, Ptprd, Ptpre, Ptprf,
Ptprm, Pwwp2b, Pxn, Pxylp1, Pycard, Pyroxd2, Qtgal, Rab15, Rab26, Rab32, Rab33a, Rab34, Rab3d, Rab42, Rab9b, Rabac1, Rabep2, Rac3, Rad9b, Rai14, Ralgps1, Ranbp2, Rap1gap2, Rapgef3, Rapgef4,
Rarb, Rasa4, Rasal3, Rasgrp1, Rasgrp2, Rasgrp3, Rassf2, Rassf8, Raver2, Rbbp9, Rbm8a2, Rbms2, Rbp4, Rbpms, Rcan3, Rcsd1, Reck, Retreg1, Rfx6, Rgl3, Rgs18, Rgs19, Rgs3, Rhbdf2, Rhobtb1,
Rhou, Rhpn1, Ric3, Rif1, Rin2, Ripor2, Rnase11, Rnase4, Rnase6, Rnf125, Rnf150, Rnf213, Rnf39, Rnft2, Robo3, Robo4, Ropn1, Rpl3l, Rps23, Rragd, Rsph1, Rtkn, Rtkn2, Rtl5, Rtn4r,
Rtn4rl1, Rtp4, Rttn, Runx1, Runx2, Rusc2, Rxfp1, S100b, S100z, Samd15, Samd3, Sash1, Sash3, Satb1, Satb2, Sbf1, Sbf2, Sbk1, Scaper, Scarf1, Scel, Schip1, Scml4, Scn1b, Scn3a,
Sdr9c7, Sds, Sec24d, Sec31b, Selenom, Sell, Sema3b, Sema4a, Sema4d, Septin1, Septin6, Septin9, Serpinb2, Serpinb8, Serping1, Setbp1, Sf1, Sgk3, Sgms2, Sgpl1, Sh2d1a, Sh2d3c, Sh3bp4, Sh3pxd2b, Sh3tc1,
Sh3yl1, Sidt1, Simc1, Sipa1l2, Sipa1l3, Sirpa, Sirt5, Skap1, Sla, Sla2, Slc11a1, Slc12a8, Slc16a14, Slc16a2, Slc16a5, Slc17a1, Slc18a2, Slc1a3, Slc1a6, Slc22a17, Slc22a4, Slc22a5, Slc25a24, Slc25a30, Slc27a1,
Slc27a6, Slc28a1, Slc2a5, Slc2a6, Slc2a9, Slc30a2, Slc31a2, Slc35f2, Slc35g2, Slc39a14, Slc39a8, Slc47a1, Slc7a3, Slc8a3, Slfn5, Slitrk4, Slitrk5, Smad3, Smad7, Smagp, Smarca1, Smim10l2a, Smim3, Smo, Smox,
Smpdl3a, Smpdl3b, Smyd2, Smyd3, Snai1, Sntb1, Snx10, Snx21, Sorl1, Sox15, Sox4, Sox5, Sp7, Spaca3, Sparc, Spata13, Spata6, Spata6l, Spats2l, Spdya, Sphkap, Spi1, Spink2, Spink7, Spint1,
Spns2, Spns3, Spock3, Sptan1, Sptbn1, Sptbn4, Sptlc3, Sqor, Srsf12, Sspn, St3gal3, St3gal4, St3gal5, St6gal2, St6galnac3, St8sia4, Stab1, Stac, Stc2, Stk33, Stmn3, Stox1, Stx19, Styk1, Sucnr1,
Sugct, Sv2a, Sv2b, Svil, Svopl, Sybu, Syne1, Syne2, Synj2, Synj2bp, Syt1, Syt9, Sytl1, Taf7l2, Tamalin, Tap1, Tasl, Tbc1d10c, Tbc1d16, Tbc1d19, Tbc1d2b, Tbc1d9, Tbr1, Tbx6, Tbxas1,
Tc2n, Tcea2, Tceal1, Tceal7, Tcf7l2, Tdrd1, Tert, Tesl2, Tfap2e, Tfec, Tgfb1, Tgoln2, Thap2, Them5, Thy1, Tie1, Tifa, Tigar, Timp2, Tlcd5, Tlnrd1, Tlr1, Tlr2, Tlr3, Tlr4,
Tlr9, Tm4sf1, Tmem102, Tmem108, Tmem121, Tmem154, Tmem156, Tmem163, Tmem169, Tmem200a, Tmem204, Tmem220, Tmem25, Tmem268, Tmem273, Tmem62, Tmem63c, Tmem71, Tmem91, Tmem92, Tmie, Tmod4, Tmsb15a, Tmtc2, Tnfaip2,
Tnfrsf1a, Tnfrsf4, Tnfrsf8, Tnfsf10, Tnfsf12, Tnfsf13b, Tnfsf4, Tnfsf8, Tnnt3, Tnr, Tpbg, Tpd52l1, Tpm2, Tpm4, Tpst1, Traf3ip3, Traf5, Tram1l1, Trbc1, Treml4, Trgc3, Trhde, Trim14, Trim2, Trim31,
Trim47, Trim50, Trim54, Trim55, Trim62, Trim9, Trmt9b, Trnp1, Tro, Trpc3, Trps1, Try5, Tsga10ip, Tshr, Tspan2, Tspear, Tspoap1, Tspyl5, Ttc21b, Ttll1, Ttyh2, Tyro3, Tyrobp, Uba1, Ubqlnl,
Ubtd2, Uchl1, Umodl1, Unc5b, Upk2, Upp1, Ust, Vash2, Vav1, Vav3, Vcan, Vegfc, Vhl, Vim, Vip, Vnn1, Vps53, Vps72, Vps8, Vsig10, Vstm2a, Vsx1, Vwde, Vwf, Wdfy4,
Wdr17, Wfdc5, Wipf1, Wnt10a, Xirp2, Zbbx, Zbed3, Zbtb12, Zbtb20, Zbtb46, Zbtb8a, Zcchc3, Zdhhc1, Zdhhc15, Zdhhc23, Zfp28, Zfp3, Zfp37, Zfx, Zkscan7, Zmat1, Zmiz1, Zpbp, Zswim5, Zswim9,
Zxdb, Zyx
